Screen: Increased resistance to drug in THP-1, A159 50.0 nM
Species: Homo sapiens
Database: BioGRID ORCS
Description: KO of the hit gene results in increased proliferation in the presence of the CDK9 inhibitor A159
Cells: THP-1 (Monocytic Leukemia Cell Line)
Setup: Drug Exposure, 21 Days, A159 50.0 nM
Phenotype: response to chemicals
Library: GECKO v2 (CRISPRn, knockout, Cas9)
Format: Pool, positive selection
Genes scored: 21693
Analysis: MaGeCK
Hit criterion: Score.2 (p-Value) < 0.1 AND Score.4 (sgRNA number) > 3.0
Study: Vervoort SJ (2021), PMID 34004147

Hits (395):
KEAP1, SGF29, SACM1L, STAG2, DCAF7, MED24, DLST, OR2M4, PDE1B, LTO1, DNAJC2, OGT, THEM5, INTS12, SLC7A14, MRPS22, PCYT1A, CHAC2, MIR3688-1, TOMM6, COX5A, KRTAP5-4, ARHGEF35, TPRG1L, TAF5,
DNAJC5G, TAF12, NSUN4, SMIM5, SNTN, RTCB, DSEL, ARHGEF4, LINC02874, CDK7, PLEKHB1, H2BW2, MIR1250, RPA4, MXD4, TMEM144, EFL1, MIR5004, NUDT1, NEU1, MYL11, PDZD8, CTR9, HOXA10, DACT2,
CD79A, SLC38A10, APH1A, SZRD1, CSE1L, CYP11B2, MALSU1, CCDC177, UQCRB, HSPE1-MOB4, KIF20A, SSR2, PF4, NPC2, ASRGL1, ATAD1, PIK3C3, IL18R1, MUCL3, MIR3663, RIC3, ABHD13, SEM1, CIROZ, GNAT3,
LGALS9C, CCDC9B, MYO7B, NAIP, IKZF3, PCDHA1, PPIC, POMGNT1, NWD1, ZNF205, GGT6, STX16, FOXF1, EIF3C, PCYT1B, RCC1L, TIMM22, SYTL3, GNG12, SLC39A2, SFXN3, ROR2, CITED2, COXFA4L3, REP15,
TIPARP, ZFR2, TXNDC17, SLC15A3, SLC12A7, MRPS17, CXADR, RITA1, SPTBN1, LRIT1, PLEC, THAP2, ENOSF1, PGS1, NUTM2A, KIF20B, RTN4R, ADD2, OR10H4, APOA1, ZNF865, TBC1D5, ASB10, TSLIG3B, SPATA16,
ZSCAN32, MAEL, PARP3, FAM90A1, CCDC22, UBE2E2, LINC01465, CLK3, NDUFA3, HYKK, CNTNAP4, LY6S-AS1, ACTR5, SLC7A5, AKR1B15, SLC39A1, ZMAT3, LIMS3, XTBD1, NSMF, HNRNPAB, MFHAS1, HID1, PIDD1, ARGFX,
GALE, ASCC3, USP17L11, POTEE, NSMCE2, PRR15, NHSL2, RBM41, CDH6, KCNE3, TMEM109, KRTAP22-2, LKAAEAR1, MAT2B, TRPM3, SAYSD1, SLC11A1, CDC42SE2, SLC10A6, SCAF8, TCEAL3, YJEFN3, SERINC4, EEF1A2, LRIG1,
FAM120AOS, IL38, MT1F, ANKHD1, BNIP1, JAML, VWC2L, RAE1, HMCES, BARHL2, COXFA4, API5, SNX8, TYROBP, EFCAB9, GOLM2, APC, STK16, ZP4, DPF1, OR2AT4, TLL1, MFSD11, ESAM, SLC4A3,
FHL1, SUCLA2, KLHL33, FHOD3, LPAR6, ZNF138, CD248, NBN, SEMA4F, KDM5A, ODAD2, AQP1, MEIOB, ZNF594, ASAP2, HOXB1, PDX1, ARID5A, TRIM26, CBFA2T2, MTCH2, P2RX4, OR4P4, HOXD4, ADCYAP1,
TCF7L2, MTG2, BRINP2, DENND4C, APOO, A1CF, ECT2L, SLC43A1, ZSWIM6, TUSC1, CDCP1, CNNM1, AEBP1, ZNF780B, STK26, TULP4, WDR38, CELA3A, AMELX, C17orf58, MACROD1, APOL2, FUT9, IER3IP1, ATF2,
MYL10, ACOT6, CLIC6, IL5RA, UBE2O, TTC9, KCNH5, KRTCAP3, P2RX3, HDC, RAD52, PDZD2, NR1D1, CCNB3, EPHA7, PLK3, CCNDBP1, SLC25A37, RDH16, RND2, ARF3, DPYD, APBB1, ZNF208, PAQR9,
WDR62, NOXRED1, VN1R5, CDC34, CCL2, ABCB9, A1BG, TRPM1, CAMK2D, CXXC5, ADGRL4, MOV10L1, PDPR, ZNF713, GPR143, PKHD1, IKZF1, HAPLN1, MARCHF3, HAVCR1, MUC17, SLC26A3, CDR1, CSTPP1, GPR84,
MINK1, ERGIC1, AIF1L, FHIT, CTSS, PRKN, TTLL11, ZNF879, AKAP17A_X, SKA1, SLC2A4, DSC3, LAMP1, CASP2, TMEM63A, CSGALNACT1, IFT88, OR4C46, SPATA45, DIPK2A, BAHCC1, PRR14, PLEKHN1, FBXO11, DEFA1,
ZC3H6, MITF, CYP2C8, OR52I1, RNF216, CSNK1E, KLRC4, DEFB121, ZNF311, TRIM36, STK25, TJP1, RPN1, IL23A, TMPRSS13, KLHL38, FRG2, IGFN1, PDXP, CST9, LCE1F, P2RX1, TSEN15, ZNF75D, RNASEH2B,
MRGPRX2, PSG2, SPHK2, MPDU1, UNCX, KCNC1, IFT52, DTNBP1, ZNF10, OR9Q1, DTNB, SOX5, MALT1, BEND6, CRYAB, EXOC3L4, MYBL1, AFG1L, LY86, EXOC7, TMEM98, ASCL4, TMPRSS11B, PDLIM7, UBL4A,
TXNL1, CD164, TH, AGBL3, MAN2A2, CFAP61, BBS10, FXYD2, ZNF780A, KTN1, TBKBP1, LYAR, UNKL, FANCI, C1orf146, ATPSCKMT, GANC, CEP128, TBC1D22A, COX7C
